# LJP008 MCF7 24H-GSK-J2-10

Organism: Homo sapiens
Source: Enrichr library LINCS L1000 Chem Pert
Set type: genes differentially expressed after treatment with a drug or compound
Resource: https://clue.io/

Up-regulated or higher (32):
AKR1C3, HLA-DQA1, ENPP2, GABRP, PLAC8, RHOA, YTHDF1, CD74, LUM, CDKN2A, SFTPB, HLA-DRB1, ME1, TIMP3, PLAT, DNAJA3, RPL39L, TPSAB1, LAPTM4B, TRIM2, CCL5, DCN, CST7, TNFRSF21, NEDD9,
XIST, VDAC1, CALML5, CTSV, NTS, MYO6, ZMYM2

Down-regulated or lower (29):
- ACTG2 (actin gamma 2, smooth muscle)
- AHNAK (AHNAK nucleoprotein)
- CCND2 (cyclin D2)
- CD200 (CD200 molecule)
- CLU (clusterin)
- CPE (carboxypeptidase E)
- CXCL2 (C-X-C motif chemokine ligand 2)
- CYP3A5 (cytochrome P450 family 3 subfamily A member 5)
- DEFA5 (defensin alpha 5)
- FCGBP (Fc gamma binding protein)
- FGFR1 (fibroblast growth factor receptor 1)
- GOLGA8B (golgin A8 family member B)
- ID1 (inhibitor of DNA binding 1)
- IGF1R (insulin like growth factor 1 receptor)
- INHBB (inhibin subunit beta B)
- LOC339290
- MAGEA3 (MAGE family member A3)
- MT1E (metallothionein 1E)
- MT1F (metallothionein 1F)
- MT1H (metallothionein 1H)
- MUC2 (mucin 2, oligomeric mucus/gel-forming)
- PCP4 (Purkinje cell protein 4)
- PEG3 (paternally expressed 3)
- PLA2G2A (phospholipase A2 group IIA)
- PPP1R3C (protein phosphatase 1 regulatory subunit 3C)
- SHB (SH2 domain containing adaptor protein B)
- TMEM158 (transmembrane protein 158)
- TMT1A (thiol methyltransferase 1A)
- TPBG (trophoblast glycoprotein)
